Gene set: Delamanid_NCI-H2347
Species: Homo sapiens
Database: Harmonizome dataset Tahoe Therapeutics Tahoe 100M Perturbation Atlas
Description: Delamanid perturbation in NCI-H2347 cell line (Tahoe Therapeutics)
Set type: drug perturbation
Association: gene-drug perturbation associations by differential expression of gene following drug perturbation
Measurement: gene expression by RNA-seq

Increased expression (100):
- FTH1 (ferritin heavy chain 1)
- ACTG1 (actin gamma 1)
- FTL (ferritin light chain)
- EXT1 (exostosin glycosyltransferase 1)
- PTMA (prothymosin alpha)
- FN1 (fibronectin 1)
- HLA-B (major histocompatibility complex, class I, B)
- PLEC (plectin)
- AKAP13 (A-kinase anchoring protein 13)
- CALR (calreticulin)
- SDC4 (syndecan 4)
- CTSB (cathepsin B)
- RPL9 (ribosomal protein L9)
- RPL35A (ribosomal protein L35a)
- DUSP10 (dual specificity phosphatase 10)
- TMSB4X (thymosin beta 4 X-linked)
- RPL7A (ribosomal protein L7a)
- SAMD4A (sterile alpha motif domain containing 4A)
- RPL4 (ribosomal protein L4)
- VEGFA (vascular endothelial growth factor A)
- LAMB3 (laminin subunit beta 3)
- MICAL3 (microtubule associated monooxygenase, calponin and LIM domain containing 3)
- CTNND1 (catenin delta 1)
- UBE2H (ubiquitin conjugating enzyme E2 H)
- SMURF1 (SMAD specific E3 ubiquitin protein ligase 1)
- IGFBP3 (insulin like growth factor binding protein 3)
- EIF1 (eukaryotic translation initiation factor 1)
- PPARD (peroxisome proliferator activated receptor delta)
- FBXO32 (F-box protein 32)
- BHLHE40 (basic helix-loop-helix family member e40)
- RBM25 (RNA binding motif protein 25)
- QSOX1 (quiescin sulfhydryl oxidase 1)
- HLA-A (major histocompatibility complex, class I, A)
- YWHAZ (tyrosine 3-monooxygenase/tryptophan 5-monooxygenase activation protein zeta)
- MYO1E (myosin IE)
- SMAD3 (SMAD family member 3)
- SEC23A (SEC23 homolog A, COPII component)
- ABTB2 (ankyrin repeat and BTB domain containing 2)
- RCOR1 (REST corepressor 1)
- RPS23 (ribosomal protein S23)
- SETD5 (SET domain containing 5)
- P4HB (prolyl 4-hydroxylase subunit beta)
- FBXO34 (F-box protein 34)
- RAB7A (RAB7A, member RAS oncogene family)
- ERBIN (erbb2 interacting protein)
- RPL23 (ribosomal protein L23)
- NR3C2 (nuclear receptor subfamily 3 group C member 2)
- RPS17 (ribosomal protein S17)
- EEF2 (eukaryotic translation elongation factor 2)
- RPL31 (ribosomal protein L31)
- AHNAK2 (AHNAK nucleoprotein 2)
- GPATCH8 (G-patch domain containing 8)
- RALGPS2 (Ral GEF with PH domain and SH3 binding motif 2)
- MDM2 (MDM2 proto-oncogene)
- CRABP2 (cellular retinoic acid binding protein 2)
- RALA (RAS like proto-oncogene A)
- FLNA (filamin A)
- KLC1 (kinesin light chain 1)
- FNIP1 (folliculin interacting protein 1)
- RBM47 (RNA binding motif protein 47)
- ARHGAP5 (Rho GTPase activating protein 5)
- WDR20 (WD repeat domain 20)
- BCL2L1 (BCL2 like 1)
- PLAUR (plasminogen activator, urokinase receptor)
- WSB1 (WD repeat and SOCS box containing 1)
- DTNA (dystrobrevin alpha)
- TIMP2 (TIMP metallopeptidase inhibitor 2)
- ANKRD11 (ankyrin repeat domain 11)
- KDM2A (lysine demethylase 2A)
- RPL37A (ribosomal protein L37a)
- PGBD5 (piggyBac transposable element derived 5)
- SOX4 (SRY-box transcription factor 4)
- PRRC2C (proline rich coiled-coil 2C)
- TMEM165 (transmembrane protein 165)
- CTBP2 (C-terminal binding protein 2)
- ARIH1 (ariadne RBR E3 ubiquitin protein ligase 1)
- CLTC (clathrin heavy chain)
- TJP2 (tight junction protein 2)
- EIF3H (eukaryotic translation initiation factor 3 subunit H)
- MAP3K9 (mitogen-activated protein kinase kinase kinase 9)
- VGLL3 (vestigial like family member 3)
- MYO5B (myosin VB)
- MYO6 (myosin VI)
- CSNK1A1 (casein kinase 1 alpha 1)
- MCU (mitochondrial calcium uniporter)
- MYH9 (myosin heavy chain 9)
- RPS29 (ribosomal protein S29)
- EEF1G (eukaryotic translation elongation factor 1 gamma)
- UBAP1 (ubiquitin associated protein 1)
- AGAP1 (ArfGAP with GTPase domain, ankyrin repeat and PH domain 1)
- RPS25 (ribosomal protein S25)
- ENO2 (enolase 2)
- RPS13 (ribosomal protein S13)
- DDX39B (DExD-box helicase 39B)
- KMT2E (lysine methyltransferase 2E (inactive))
- LAMC2 (laminin subunit gamma 2)
- VCL (vinculin)
- TPT1 (tumor protein, translationally-controlled 1)
- RPL15 (ribosomal protein L15)
- ANKRD17 (ankyrin repeat domain 17)

Decreased expression (100):
HSPA5, ERO1A, HSP90AA1, PABPC1, HSP90AB1, CTNNB1, ENO1, HMGA1, GAPDH, ZFP36L1, TSC22D2, ASPH, FNDC3B, NDRG1, CCND1, HSP90B1, NAMPT, S100A6, CANX, TM4SF1, CALM2, PARP14, TFG, GPRC5A, TXNRD1,
NUCKS1, HNRNPA2B1, SQSTM1, TMBIM6, PLOD2, EIF4G2, RLF, TBL1XR1, ITGB1, CD2AP, RYBP, ATP1B1, HIF1A, QKI, TOP2A, FAM162A, HMGB2, DSTN, LDHA, MXD1, PKM, RIOK3, CD46, ZNF292, MAP4K5,
PGK1, UBA6, FOS, NFKBIA, PARP8, RNF145, ADAM9, IFRD1, FXR1, IL6ST, BZW1, FOSL1, NAP1L1, ITGA2, S100A10, APLP2, AREG, SLC2A3, DEK, FHIT, TNFRSF10D, MSMO1, PHLDA1, SMG7, HSPD1,
DSPP, TAGLN2, SCD, TFRC, SLC5A3, FOSB, CAV1, G2E3, EREG, FAM13A, KRT19, MBNL1, AZIN1, RBPJ, PDIA3, LMNA, TOP1, EMP1, ERC2, LMAN1, EZR, DHX9, GRB10, PEG10, STEAP4
